Organism: Mus musculus
Source: Enrichr library RNAseq Automatic GEO Signatures Mouse
Set type: genes differentially expressed between conditions of a GEO RNA-seq study

Up-regulated or higher (250):
Gm31520, Slc11a1, Slc25a34, Slfn8, Pdpn, Tmco4, Gpnmb, Man2b2, Lrrc58, Rigi, Stom, Bmpr1b, Aif1, Nfe2l2, Slc39a12, Plek, Tmem176a, Ctsz, Tlcd1, Perp, Itgb2, Sowahc, Gpc5, Fxyd1, Ptprc,
Tst, Maf, Samd9l, Hexb, Prodh, Myo1f, Stat1, Cxcl16, Acads, Cd63, Kcne5, C1qa, Anxa4, Mpeg1, Usp53, Slc37a2, C1qtnf5, Sfrp4, Tmem86a, Gm10259, Rasal3, Tcn2, Parp3, Poglut3, Vcam1,
Fgfrl1, Chpt1, Slc26a2, Igsf6, Lcp1, Appl2, Ifi204, Hacd2, C1qb, Lamp2, Cd9, Cd48, Ly9, Slc7a11, Irf9, Osmr, Fbln1, Cd33, Ahnak2, Tlr13, Gng5, Rorc, Lgals1, Tlr3, Cst7,
Arhgap45, Prex2, Zfp874a, Tmem144, Serpina3n, Lgals3bp, Mdk, Fcer1g, Luzp2, Gfap, Paqr6, Nhlrc3, Naga, Lrrc17, Zc3hav1, Runx1, Gucy2e, Rhbdf1, Stox2, Apoe, Agtrap, Pbxip1, Phyhd1, Clec5a, Fcgr3,
Cybb, Mgst1, Fmo1, Stat3, Slamf9, Tyrobp, Ctsl, S100a13, C4b, Frrs1, Cd300c2, Fcgr2b, Man2b1, Npepl1, Hpgds, Sox9, Gm2427, Naip2, Tpcn1, Slc1a3, Mt1, Ctsa, Ftl1, Scrg1, Lhfpl2,
Padi2, Soat1, Ctla2b, Gbp6, Lamp1, Cpt1a, Bcan, Cpe, Rapgef3, Nadk2, Aldoc, Ifit3, Paqr8, Slc1a2, Stab1, Gpr146, Sh3bgrl, Styxl2, Ifit3b, C3ar1, Aspg, Adgre1, Lyz2, Efemp1, Csf3r,
Cd84, Angpt1, C3, Lilra5, Nupr1, Rbp1, Itgax, Cxcl14, Igfbp5, P2ry2, Renbp, Rhoq, Tmsb15l, Lgals3, Galm, Axl, GM9747, Sparcl1, Timp3, Pirb, Nwd1, Sipa1, Tifa, Npc2, Ctsc,
Sorbs3, Mindy2, Naglu, Lonrf3, Ctsd, Cd86, Psmb8, Vamp8, Serhl, Dnase2a, Ppp1r3b, Fuca2, Neurl3, Ctsh, Ostf1, Dnah7b, Sh3pxd2b, Lilrb4a, Aqp4, Birc7, Gm38393, Fcrl2, Gm13410, Acsl6, Lix1l,
Apobec1, Cyba, Gm28438, C1qc, Col11a2, Rnf26rt, Parp14, S100a1, Siglecf, Rnf213, Irak4, Hexa, Gusb, Rlbp1, Cd22, Mfsd1, Tmem176b, Ggta1, Cflar, Pdlim5, Cpne3, Tlr1, Aebp1, Hmox1, Tlr4,
Tmem51, Slc14a1, Lrig1, H2-D1, Liph, Ip6k3, Uap1l1, Abca1, Usp18, Lag3, Treml2, Dmp1, Arpc1b, BC026585, Tmem82, Cd68, Slc47a1, Ptgds, Pnpla7, Tent5c, Trem2, Tnfaip2, Ctss, Irgm1, B2m

Down-regulated or lower (250):
6430548M08Rik, Abat, Abcc8, Abcg4, Adarb1, Adcyap1, Ado, Adra1b, AI464131, Ak1, Ampd2, Ankrd34c, Antkmt, Aopep, Ap3m2, Apln, Arhgap1, Arhgap20, Armcx2, Arvcf, Asic1, Atg9a, Atp5mc2, Atp6ap1l, Atp6v0c,
Bfar, Brinp1, C2cd2l, Cartpt, Ccar2, Ccdc120, Ccdc184, Cd7, Cdc20, Cdca7, Cdh13, Cdh6, Cdk5r1, Cenpt, Cep112, Chrm4, Chrna4, Ckap2l, Clic4, Clic5, Clstn3, Cluh, Cnnm2, Cntn2, Col2a1,
Col3a1, Cops8, Cpne9, Creld1, Crhr1, Crip2, Crkl, Cryab, Csdc2, Csf1r, Csnk1e, Cstf1, Dapk1, Dip2c, Dixdc1, Dmac1, Dmac2, Dnaaf11, Dnajc27, Gpt, Dstyk, Dusp26, Dync1li2, Edc4, Efhd1,
Efnb3, Enho, Epha8, Erdr1x, Espnl, Etnppl, Ezh1, Fads2, Fads6, Fbxo21, Fem1a, Fjx1, Gaa, Gabbr1, Gdpd1, Ggt7, Glrx, Gm10293, Gm12286, GM20388, Gm20431, Gm21168, GM28285, Gm3222, Gm4204,
GM43796, Gm5067, Gm7862, Gm9726, Gmpr, Gnat1, Gpr37, Gtpbp3, H2ax, H2bc27, H2bc8, Hdac6, Hid1, Hjv, Hmgxb3, Htr3a, Ilkap, Ints5, Katnb1, Kcnip1, Kcnj12, Kcnj14, Kcnk12, Kif13a, Klhl1,
Kpna2, Kptn, Krt12, Lancl1, Larp6, Letmd1, Lpar1, Mad2l1bp, Mapk12, Mapk8ip1, Mapk8ip3, Men1, Mgat5b, Mib2, Mpzl3, Mrps28, Mag, Mtrr, Mxra7, Ndrg4, Nf2, Npas1, Osbp2, P4htm, Pafah1b2,
Pamr1, Pcgf5, Pcp4l1, Pdlim3, Pfkm, Phldb1, Plpbp, Plpp7, Plppr3, Pls1, Podxl2, Poldip3, Pomgnt1, Ppm1l, Ppp2r5b, Prickle1, Prickle4, Prkab1, Prmt8, Prpsap1, Prss57, Prtn3, Pygm, Rad9a, Rap1gap,
Rasgef1c, Rbbp5, Pan2, Reep2, Repin1, Rflnb, Rgmb, Rhbdl3, Rnf144b, Rnf157, Rnf26, RP23-253I14.4, RP24-267I21.3, Rps13-ps1, Sae1, Scara3, Scd2, Scg2, Scn1a, Scn2b, Scn4b, Sec16b, Selenoi, Septin4, Sf3b3,
Sh3gl3, Shc2, Slc25a12, Slc25a19, Slc2a5, Slc35a4, Slco2b1, Smarcb1, Smarcd1, Snrk, Sorcs1, Sptb, Srebf1, Stard10, Stard3, Strip2, Sun1, Susd4, Syt2, Tacc3, Tbc1d9b, Tgfa, Thap4, Tiam2, Tmem106c,
Tmem125, Tmem151a, Tmem198, Tmem204, Tmem63a, Tmem74b, Tnfsf13, Tprn, Trappc4, Trappc9, Tril, Trim66, Tuba1a, Ube2o, Unc5b, Upk1b, Usp10, Usp13, Vit, Vps11, Vrk1, Zfyve19, Znf41-ps, Zswim5, Zxda

Gene list: Cortical Widespread Inflammation Gaa GSE134704 1
Study: GSE134704
